Organism: Mus musculus
Source: Enrichr library RNAseq Automatic GEO Signatures Mouse
Set type: genes differentially expressed between conditions of a GEO RNA-seq study

Up-regulated or higher (250):
Arg1, Kdr, Ms4a7, Sdc3, Fcrl2, Ifi213, Rtp4, Trf, Ifitm3, Tor3a, Agrn, Trafd1, Lars2, Dck, Mefv, Tgm2, 1600014C10Rik, Gbp7, Klk1b11, Pf4, Iigp1c, Gm12250, Dtx3l, Cd300lf, Ifi47,
Trex1, Nectin4, Scarf1, Ifi204, Slfn1, Nt5c3, Hp, Parp14, Aif1, Rasa4, Mx2, Pltp, Bgn, Ifit1, Frmd4b, Il1b, Clec4a1, Ifi44, Ifi205, Hmox2, Isg20, Xdh, Fgl2, Lst1, Cd180,
Hspa5, Parp9, Ccr5, Herc6, Ifit3, Znfx1, Ifi209, C1qc, Igha, Col3a1, Ctss, Ifi211, Itm2b, C3ar1, C1qa, Oasl2, Gbp4, P2ry14, Cxcl10, Trim25, Clec4e, Ms4a6b, Tor1aip1, Oasl1, Igkc,
Gvin3, H2-T22, Cmpk2, Ifi35, Ifit2, Fcgr4, Ms4a14, Isg15, Phf11b, Fos, Ly6e, Slfn5, Tgtp2, Itpr1, Slc25a22, Fcgr2b, Serp1, Acod1, Lgals3bp, Ly6a, Abca1, Nlrc5, Ly6i, Gbp3, Npc2,
Gvin1, Cd14, Gbp6, AB124611, Ccnd1, Gbp9, Il18bp, Trim30d, Aoah, Naaa, Sparc, Ms4a4c, Usp18, Clec4a3, Oas2, Klk1b1, Cfp, Plxnb2, Trim34a, Ehd4, Sp110, Clec12a, Gvin2, Daxx, Glrx,
Thbs1, Fcgr1, Rsad2, Lgals9, Mov10, Oas1b, Tap1, C1qb, Ddx60, Ifih1, Maf, Ccl2, Grn, Iigp1, B2m, Ccr2, Slpi, Aebp1, C3, Apoe, Rigi, Samhd1, Slfn3, Slfn9, P4ha1,
Fbxw17, Ifi206, Axl, Cxcl2, Dab2, Oas3, Plin2, Tapbp, Siglec1, Gbp2, Dpep2, Socs3, Pik3ap1, Trim30a, Slc7a8, Chil3, Col5a2, Mndal, Pml, Egr1, Nfxl1, Lgmn, Xaf1, GM15662, Oas1g,
F13a1, Ube2l6, Bst2, Lyz2, Gm5431, Pdia6, Col1a1, Ms4a6c, Samd9l, Adar, Gbp5, Evi2a, Ms4a6d, Snx2, Serpine1, Parp10, Ifi203, Trim30b, Phf11a, Col6a1, Ogfr, Nod1, Zbp1, Plac8, Phf11d,
Sirpb1c, Tnfsf13, Pnp, Ctsc, H2-T24, Fabp5, Saa3, Atp6-ps, Igtp, AI607873, Irgm2, Themis2, Apoc2, Stard3, Mlkl, Stat1, Ifit1bl1, Rgs2, Fcer1g, H2-K1, Uba7, Irf7, Slfn4, Gvin4, Stat2,
Cfb, Ifi27l2a, Dhx58, Oas1a, Shisa5, Marco, Ecm1, Gm8113, Rnf213, Eif2ak2, H3f3b, Adgre1, Ly6c2, Ifit3b, Vcan, Selenop, Parp12, Mthfr, Tmem106a, Sp100, Irgm1, Slfn8, Slfn2, Lair1, Ms4a4a

Down-regulated or lower (250):
Acap1, Actg1, Adam19, Adam23, Adcy6, Adgrg6, Afap1, Ahcyl2, Ahr, Alas1, Alcam, Ank, Ankrd44, Anxa1, Anxa3, Arap2, Arhgap22, Arhgap25, Arrb1, Asap1, Asap2, Atmin, Atp1a3, Atp2a3, B3galnt1,
Bcl2l14, Bhlhe40, Bmp2k, Bub1b, Ca2, Camp, Cat, Cbfa2t3, Cblb, Ccdc88a, Ccl17, Ccl22, Ccl5, Ccr7, Ccser2, Cd24a, Cd81, Cd83, Cd9, Cenpf, Chd9, Ciita, Ckb, Clec7a, Cnn2,
Csf2rb, Csf2rb2, Ctnna1, Cxcr4, Cytip, Dcstamp, Ddx6, Dennd4a, Dnah2, Dnmt3a, Dstn, Dtx4, Dusp5, Eef1a2, Eef2, Ephx1, Eps8l2, Ets2, Etv3, Ext1, Fam177a2, Flrt3, Fmnl2, Fnbp1, Fndc5,
Foxp4, Fyn, Gabarapl1, Gadd45b, Galnt9, Gclm, Glipr2, Gm10359, Gm12671, Gpc1, Gpd2, Gpnmb, Gpr15lg, Gpr68, Gyg1, H2-Aa, H2-Eb1, H2-Eb2, H2-M2, Haao, Heatr9, Hvcn1, Idi1, Ifi30, Ikzf4,
Il11ra1, Il12b, Il18r1, Il2ra, Il4i1, Il6st, Il7r, Insm1, Irf4, Irf8, Itga1, Itgax, Itgb2l, Itgb3, Itgb7, Itgb8, Jak2, Jup, Kdm4a, Kif20a, Klf9, L1cam, Lad1, Lima1, Lrrc32,
Ltf, Ly75, Mab21l3, Mamdc2, Map3k14, Map4k4, Mfge8, Mical3, Mki67, Mllt6, Mmd, Mmp12, Mmp25, Mmp8, Mreg, mt-Atp6, mt-Co1, mt-Cytb, mt-Nd4, mt-Nd4l, mt-Nd5, Mthfd2, Mtmr4, Mtor, Myh9,
Myo1g, Myrf, Nabp1, Nav1, Ncoa2, Ndnf, Ndrg4, Nedd4, Net1, Ngp, Nherf2, Niban1, Niban2, Arc, Npr1, Nr4a2, Nr4a3, Nrip1, Nudt17, Nup210, Olr1, P2ry10, Padi2, Papss2, Pdcd1lg2,
Pgam1-ps2, Pgap6, Pik3cg, Plau, Plaur, Plekhg2, Plekhs1, Plxnc1, Plxnd1, Pnkd, Ppfibp2, Prkcb, Procr, Ptgir, Ptprs, Ramp3, Rasa2, Rassf8, Relb, Rgs10, Rgs3, Rnaset2a, Rnaset2b, Rnf128, Rogdi,
Rps6ka5, Rptor, Sema6d, Sepsecs, Sesn3, Sh3bp4, Siglecf, Slc22a23, Slc22a4, Slc33a1, Slc38a2, Slc44a1, Slc4a8, Slc7a11, Slco5a1, Sned1, Spag9, Spata31d1b, Spib, Srms, Ssh1, St8sia4, Stat4, Strip2, Suox,
Syne1, Tbc1d17, Tes, Tgfbr1, Thap12, Tmem123, Tmem131l, Tnfsf12, Traf1, Tsc1, Tspan3, Tspan7, Ttc3, Ttc39c, Txnrd1, Ubash3b, Uchl1, Vcl, Vhl, Vopp1, Vps13d, Vwf, Zbtb18, Zc3h12c, Zfp366

Gene set: Exposed Antigen Delivery Systems GSE60231 1
Study: GSE60231
